CPC009 HA1E 6H-vorinostat-10.0
Homo sapiens, Enrichr library LINCS L1000 Chem Pert

Set type: genes differentially expressed after treatment with a drug or compound
Resource: https://clue.io/

Up-regulated or higher (114):
KAZN PLS1 HSPH1 DNAH3 ELAVL4 TGFB2 TAF9B CCL18 AKAP13 H2AX KIAA0319L PDLIM4 NR0B1 RAB3GAP2 CTNNA1 FKBP3 GP6 ZNF586 PPP1R14B NR4A3 FBXO9 LIMS1 IL6ST ITGA8 AP1S1
KCNMA1 CTSS FASTKD5 AURKA UBE2C CACNB2 RPS2P45 ZNF329 MELK CLEC1B MCOLN1 CNOT3 C14orf93 RPA1 NPEPL1 NR0B2 CAPG CCNA1 TCP10L3 DENND2D APOE GINS2 NAXD APBA1 ARHGAP28
XRCC4 AKAP9 FERMT2 DPT TAF4 GNB5 CD8B RETREG2 SYNRG TDRD3 DCTN5 CAMK2B ANKRA2 ITGB4 COPS7B COPS8 PROS1 IGHM DST IFT122 YIF1B ALDOA DUSP6 PLPBP CHRDL1
ENDOU AGRN OPCML FZD2 IPO9 DAG1 ALMS1 TCP11L1 P2RY2 KIF18A ATRX ITSN1 BAX ZNF512B TRIM2 DSG2 WASHC3 NPHP4 NOTCH1 AKR1C3 REEP4 ISG20 CCDC144A TMEM97 ALDH9A1
LHFPL6 INE1 GLRX AKR1C2 CD163 TBC1D1 RREB1 COL18A1 MEAK7 GET3 ETAA1 LOC220594 GADD45A FBXL12

Down-regulated or lower (114):
- TP53BP1 (tumor protein p53 binding protein 1)
- JMJD6 (jumonji domain containing 6, arginine demethylase and lysine hydroxylase)
- DPY19L2P2 (DPY19L2 pseudogene 2)
- DDX3X (DEAD-box helicase 3 X-linked)
- GAPDH (glyceraldehyde-3-phosphate dehydrogenase)
- CPS1-IT1 (CPS1 intronic transcript 1)
- RUVBL1 (RuvB like AAA ATPase 1)
- CDV3 (CDV3 homolog)
- FTSJ1 (FtsJ RNA 2'-O-methyltransferase 1)
- DDX43 (DEAD-box helicase 43)
- RAC2 (Rac family small GTPase 2)
- PCM1 (pericentriolar material 1)
- ARID5B (AT-rich interaction domain 5B)
- AMD1 (adenosylmethionine decarboxylase 1)
- AQP7 (aquaporin 7)
- FDFT1 (farnesyl-diphosphate farnesyltransferase 1)
- ATP9A (ATPase phospholipid transporting 9A)
- COL4A3 (collagen type IV alpha 3 chain)
- BBS4 (Bardet-Biedl syndrome 4)
- CISD1 (CDGSH iron sulfur domain 1)
- RECK (reversion inducing cysteine rich protein with kazal motifs)
- AP3D1 (adaptor related protein complex 3 subunit delta 1)
- TMCO1 (transmembrane and coiled-coil domains 1)
- DHX34 (DExH-box helicase 34)
- AIMP2 (aminoacyl tRNA synthetase complex interacting multifunctional protein 2)
- GTF2H5 (general transcription factor IIH subunit 5)
- JPT2 (Jupiter microtubule associated homolog 2)
- ZNF821 (zinc finger protein 821)
- FGA (fibrinogen alpha chain)
- CAPZB (capping actin protein of muscle Z-line subunit beta)
- GNPDA1 (glucosamine-6-phosphate deaminase 1)
- CXCR4 (C-X-C motif chemokine receptor 4)
- NUS1P3 (NUS1 pseudogene 3)
- LIPA (lipase A, lysosomal acid type)
- BOP1 (BOP1 ribosomal biogenesis factor)
- RFC2 (replication factor C subunit 2)
- HLA-DMA (major histocompatibility complex, class II, DM alpha)
- CD40 (CD40 molecule)
- CEP135 (centrosomal protein 135)
- VPS72 (vacuolar protein sorting 72 homolog)
- CPSF7 (cleavage and polyadenylation specific factor 7)
- MAPKAPK2 (MAPK activated protein kinase 2)
- DNAH17 (dynein axonemal heavy chain 17)
- KHDC4 (KH domain containing 4, pre-mRNA splicing factor)
- BABAM2 (BRISC and BRCA1 A complex member 2)
- AKR1C1 (aldo-keto reductase family 1 member C1)
- METRN (meteorin, glial cell differentiation regulator)
- CYFIP2 (cytoplasmic FMR1 interacting protein 2)
- FMO2 (flavin containing dimethylaniline monoxygenase 2)
- HAO1 (hydroxyacid oxidase 1)
- DOK4 (docking protein 4)
- ARL3 (ARF like GTPase 3)
- CD28 (CD28 molecule)
- ARIH2 (ariadne RBR E3 ubiquitin protein ligase 2)
- H2BC8 (H2B clustered histone 8)
- BMP4 (bone morphogenetic protein 4)
- DDX11 (DEAD/H-box helicase 11)
- DMAC2L (distal membrane arm assembly component 2 like)
- ELF5 (E74 like ETS transcription factor 5)
- PRR15L (proline rich 15 like)
- EIF4A1 (eukaryotic translation initiation factor 4A1)
- ALX3 (ALX homeobox 3)
- DRAM1 (DNA damage regulated autophagy modulator 1)
- LYRM1 (LYR motif containing 1)
- RPN1 (ribophorin I)
- CD47 (CD47 molecule)
- CSPG5 (chondroitin sulfate proteoglycan 5)
- ABCC5 (ATP binding cassette subfamily C member 5)
- FBN1 (fibrillin 1)
- MYL9 (myosin light chain 9)
- ADD3 (adducin 3)
- PPP1R17 (protein phosphatase 1 regulatory subunit 17)
- ARHGAP25 (Rho GTPase activating protein 25)
- NUSAP1 (nucleolar and spindle associated protein 1)
- ARMC9 (armadillo repeat containing 9)
- CYP2A7P1 (cytochrome P450 family 2 subfamily A member 7 pseudogene 1)
- DOCK5 (dedicator of cytokinesis 5)
- MNAT1 (MNAT1 component of CDK activating kinase)
- ACTR2 (actin related protein 2)
- ATP2A3 (ATPase sarcoplasmic/endoplasmic reticulum Ca2+ transporting 3)
- ATP5PO (ATP synthase peripheral stalk subunit OSCP)
- BLVRA (biliverdin reductase A)
- CHRNB1 (cholinergic receptor nicotinic beta 1 subunit)
- FAM149B1 (family with sequence similarity 149 member B1)
- CHP2 (calcineurin like EF-hand protein 2)
- CLDN7 (claudin 7)
- GAA (alpha glucosidase)
- CDC42EP4 (CDC42 effector protein 4)
- AQP1 (aquaporin 1 (Colton blood group))
- AP1M2 (adaptor related protein complex 1 subunit mu 2)
- TCERG1 (transcription elongation regulator 1)
- OXA1L (OXA1L mitochondrial inner membrane insertase)
- CADM4 (cell adhesion molecule 4)
- CDK5RAP3 (CDK5 regulatory subunit associated protein 3)
- WDR83OS (WD repeat domain 83 opposite strand)
- GET1 (guided entry of tail-anchored proteins factor 1)
- ASGR1 (asialoglycoprotein receptor 1)
- BIN1 (bridging integrator 1)
- DAXX (death domain associated protein)
- CCDC88A (coiled-coil and HOOK domain protein 88A)
- AICDA (activation induced cytidine deaminase)
- ACVR1 (activin A receptor type 1)
- SMNDC1 (survival motor neuron domain containing 1)
- RFX5 (regulatory factor X5)
- LINC01565 (long independently transcribed non-coding RNA 1565)
- ALMS1 (ALMS1 centrosome and basal body associated protein)
- AASDHPPT (aminoadipate-semialdehyde dehydrogenase-phosphopantetheinyl transferase)
- ABCG1 (ATP binding cassette subfamily G member 1)
- TMEM109 (transmembrane protein 109)
- CASP3 (caspase 3)
- PTPN1 (protein tyrosine phosphatase non-receptor type 1)
- KNG1 (kininogen 1)
- BCR (BCR activator of RhoGEF and GTPase)
- SH3BP5 (SH3 domain binding protein 5)
